Gene list: Levofloxacin
Species: Homo sapiens
Database: Enrichr library LINCS L1000 Chem Pert Consensus Sigs
Set type: genes differentially expressed after treatment with a drug or compound
Resource: https://maayanlab.cloud/sigcom-lincs/#/Download

Up-regulated or higher (246):
EPCAM, FARP1, TNNC1, TOMM20, TLE2, PIK3CD, TXNDC9, CCL19, NPEPL1, VIPR1, ACSL1, SLIT2, ABCA1, LUM, PNPLA2, EPS8L2, MSRB2, CAPN15, NT5DC2, LTA4H, MET, NUDT9, PAN2, PILRB, TOR1AIP1,
UBE2M, VLDLR, BSPRY, COL1A2, PCYOX1, AMIGO2, IL7R, MAD2L1, ACTC1, RHCG, SNX5, SRSF5, NSDHL, SPARC, CALR, ADM, LGALS3BP, ASCL1, CWH43, XYLT1, PTBP1, TSPYL5, OPN3, DSP, IFRD2,
TNS3, ZNF185, USP7, HS3ST3A1, ID1, KRT16, ANXA3, KDELR1, RBM47, ST6GALNAC2, PLOD2, PLCB4, RRN3, TPI1, TPM2, MYH10, CCNB1, STUB1, TNFSF13, ITM2A, ITGAE, NEBL, CENPF, DES, KRT6A,
CTSC, KDM3A, PIM1, ALDH2, DCTD, ZNF274, PBX3, NPIPA1, ADAMTSL3, RNH1, DPYSL3, MAGEA12, PBX1, RSL1D1, INHBA, ACTN4, PCNA, NDRG1, IL32, KLK3, CASD1, NUCKS1, TNIP1, USP14, FHOD3,
KLHDC3, IL2RG, SLC25A36, NOP56, TCL1A, GPX3, HNRNPA3, FUS, TRIM44, CXCL9, AURKB, FBXW2, ACTN1, CSGALNACT1, FLNA, RNF130, TRAF3IP2, DUSP6, NR3C1, NOX4, TNS1, CD151, NKX2-1, SCNN1A, WASHC4,
TMEM255A, GOLGA8A, LYN, KIF20A, RRM1, SERPINE2, COCH, MTMR11, TARP, PLK1, TBC1D4, GRB14, AOC3, SMC5, SEMA3C, PRPF4, MLLT11, FOXE1, NAV2, CD81, TMEM243, TGM2, SIRT3, NR1H2, COL7A1,
M6PR, GSDME, PMM2, CD9, RAB27A, CLIC3, SPINT2, UCHL1, FXYD5, CD44, HACD1, LIMCH1, WNT5A, GPX1, TNFAIP3, MPPED2, CDH2, COTL1, PIGB, CTSV, SULF1, SLC12A8, PLEKHJ1, RRBP1, ASPM,
E2F2, AZGP1, SLC47A1, SNRPB, FCN3, RAB17, CLCA2, SEC23B, RAB3B, PLAUR, THBS4, HLA-DQA1, GALNT3, UBL3, FCMR, AMPD3, NME4, SERINC3, KRT18, SLC7A8, PITX1, GNPTAB, DKK3, TGFA, IARS2,
TIMP3, TG, SERPINB2, ZNF692, EIF5A, IKBKE, KIF14, IRS2, FBN2, IGLL1, ADCY1, ARMCX2, SORBS3, CDS1, AUTS2, FBLN5, CTSB, KCNN4, GALNT7, MLXIP, GPI, FZD7, ACSL3, TLE4, MAP3K5,
SFRP1, C7, NBL1, MSL1, MYBL2, COG7, MGP, NR2F1, OXA1L, KLK2, CDH1, ADA2, KYNU, STXBP2, CDH3, PRMT1, AK4, PLK2, UAP1, PFKP, SRD5A1

Down-regulated or lower (246):
AADAC, ABCB1, ABHD5, ACSL5, ADAMTS5, ADGRG2, ADH5, ADIRF, AGTR1, AKR1C3, ANGPT1, ANPEP, ANXA2, ANXA4, AP2B1, APOD, AQP1, ARL4A, ASNS, ASS1, ATF3, ATP5IF1, ATP5MG, BAG3, BTG3,
C2CD5, C4BPA, CA2, CALHM2, CASP10, CBX1, CCDC6, CD209, CD99, CDC20, CDH11, CDKN2A, CDO1, CHAC1, CHMP6, CHN1, CHN2, CHST15, CIAO3, CLCA1, CLCA4, CLCN4, CLDND1, CLEC2B, CLEC3B,
CLU, COX7B, CPA3, CRABP2, CREM, CSRP1, CSTA, CXCL6, CXCL8, CYP1B1, DAB2, DAXX, DCLK1, DCN, DDIT3, DEFA5, DEFA6, DEFB1, DHRS9, DKK1, DKK2, DNAJB9, DNAJC12, DNAJC6, DPY19L1,
DR1, DUSP2, EAF2, EGR3, EIF1AY, ELL2, EMX2, ENPP2, ETNK1, EVI2A, F13A1, F2RL1, FCGBP, FCGR3B, FGFR2, FKBP11, FKBP14, FKBP1B, FRZB, FUT8, GAD1, GATM, GCLM, GDF15, GLUD2,
GMPR, GOLT1B, GPM6A, GPM6B, GPR37, GPR88, GPX7, GRB7, GRIA2, HBB, HCCS, HMOX1, HOXC6, HOXD1, HSPA6, HSPA8, HTATIP2, IDE, IFI27, IFI44, IFI44L, IFI6, IFIT1, IFIT2, IFIT3,
IFIT5, IFT25, IL17RB, IL1R1, ISG15, KCNJ2, KLK6, KRT2, LBP, LCN2, LGALS4, LMO2, LPAR1, MAN1A1, MAOB, MAP1A, MCL1, MDK, MERTK, MID1, MMD, MRPS16, MT1E, MUC16, MUC2,
MX1, MX2, MYCN, MYO1B, NAT1, NFATC3, NOTCH1, NPTX2, OAS1, OLFML3, PEA15, PELI1, PENK, PFDN4, PGF, PID1, PNP, PPA1, PPIC, PRDX2, PREPL, PSAT1, PSMD4, PTGDS, PTGER4,
PTN, PTPRN2, PUF60, RAB9A, RAMP1, RAPGEF5, RASGRP3, RCN2, REG1A, REG1B, REG3A, REX1BD, RGCC, RHOC, RNASE1, RTN1, RTN2, RUNX3, S100A8, S100A9, SAP30, SCGB1D2, SCGB2A1, SCRG1, SDC3,
SEL1L3, SELENOP, SERPINA6, SH3GLB1, SLC1A3, SLC30A1, SLC38A2, SNAI2, SNAP25, SNX11, SPA17, SPINK1, SPINK2, SPON1, SPON2, SRGN, SST, STT3A, SUPV3L1, SYT1, TAC1, TBC1D12, TFDP2, TFPI, TGFBR2,
TGFBR3, TMEM47, TP53I3, TPBG, TPPP3, TPSAB1, TPSB2, TPST2, TRAPPC2L, TRIM8, TSC22D1, TTYH1, TUBB2A, TUBB2B, UGDH, USP18, WLS, ZBTB10, ZBTB20, ZNF423, ZNF586
